Set: CRCGN011_HEPG2_24H:A19
Species: Homo sapiens
Database: Harmonizome dataset Carcinogenome Chemical Perturbation Carcinogenicity Signatures
Description: phthalic anhydride 39.8 um perturbation at 24 h in HEPG2 (Carcinogenome)
Set type: small molecule perturbation
Association: gene-small molecule perturbation associations by differential expression of gene following small molecule perturbation
Measurement: gene expression by L1000 assay

Increased expression (21):
CXCL2, RPP38, P4HTM, TLR4, AGL, NUDT9, WDTC1, CYCS, TREM1, CGRRF1, PARP2, CDC45, ERLIN1, PIH1D1, OXSM, RNF167, KLHL9, CHN1, CLUH, MTERF3, ACADVL

Decreased expression (26):
- POLR2I (RNA polymerase II subunit I)
- PECR (peroxisomal trans-2-enoyl-CoA reductase)
- CNDP2 (carnosine dipeptidase 2)
- RPS4Y1 (ribosomal protein S4 Y-linked 1)
- MAPK13 (mitogen-activated protein kinase 13)
- GRWD1 (glutamate rich WD repeat containing 1)
- CTSD (cathepsin D)
- CDC25B (cell division cycle 25B)
- GNAS (GNAS complex locus)
- FABP5 (fatty acid binding protein 5)
- TRAP1 (TNF receptor associated protein 1)
- COG7 (component of oligomeric golgi complex 7)
- TLE1 (TLE family member 1, transcriptional corepressor)
- CCNB2 (cyclin B2)
- TBCB (tubulin folding cofactor B)
- GPATCH1 (G-patch domain containing 1)
- ZNF586 (zinc finger protein 586)
- ITGB1BP1 (integrin subunit beta 1 binding protein 1)
- SLC35F2 (solute carrier family 35 member F2)
- C5 (complement C5)
- DERA (deoxyribose-phosphate aldolase)
- SNX11 (sorting nexin 11)
- NELL2 (neural EGFL like 2)
- NOTCH1 (notch receptor 1)
- S100A4 (S100 calcium binding protein A4)
- ABCF3 (ATP binding cassette subfamily F member 3)
